Gene set: BRD-K44932450
Species: Homo sapiens
Database: Harmonizome dataset LINCS L1000 CMAP Chemical Perturbation Consensus Signatures
Set type: small molecule perturbation
Association: gene-small molecule associations by differential expression of gene following small molecule perturbation
Measurement: gene expression by L1000 assay

Increased expression (288):
NFATC4, MAMLD1, HSPA8, CDCA4, SLC24A3, CRK, PRR15L, DIXDC1, PRLR, ULK4, RPRM, PPID, TAF7, CLOCK, ZNF197, TCL1B, SLC2A5, WNT2, NALF1, TCL1A, BEND5, SEC14L5, H2AP, FTCD, SLC2A8,
ZFYVE16, ZNF665, ZNF415, RASA2, EFNA1, MFGE8, AUTS2, MMP12, DSE, NKX3-1, GPR12, CPNE6, KHDRBS3, PAFAH2, MYLK, SREK1IP1, RIPOR2, ZNF302, PDZRN3, SHROOM2, CYFIP1, NAE1, HERC6, LSM14A, CD82,
ACVR2A, ISG20L2, SAP30L-AS1, ADRB2, IGF1, ZBTB18, DRAM1, PRRC2B, OPRL1, SLCO4A1, TBCA, HGF, CLDN4, PTOV1, WASHC4, ZNF12, REPS2, C1orf105, SCAF11, ZNF248, CD72, KCNB1, TRAF5, PGM3, RASL10A,
ZNF426, SDS, SMC6, TLE1, CD163, COBL, SAA4, ADAMTS8, HEATR1, KCNK2, IFNA21, RAP1GDS1, SYNDIG1, RIPK4, GS1-600G8.3, BCL2A1, AICDA, RBM34, HCK, RPS29, PRKD3, CD22, KLK12, TLR2, LSAMP,
FOXG1, ZNF606, RAB14, ZNF135, GDI2, PDYN, COL19A1, CHST3, RAB3B, ZNF239, RAG1, CIAO3, NEBL, CARMIL1, OTOR, RAB29, SLC25A37, BCAS1, PRKD1, PCDHGA1, NR2F2, NDNF, ZNF556, FOXRED2, FGD1,
UQCRH, CNTNAP1, ZNF430, PID1, STOML1, CES1, SERPINF1, RLIG1, WNT5A, DCAF10, CTPS2, CCL11, CDH11, TBC1D8B, ZPR1, HMBOX1, SCN7A, DNAJA1, USP7, SNU13, MME, SPIB, LRRC31, GNG11, AKAP3,
STX2, PTCD2, SV2B, HS3ST1, ARAP2, BMERB1, TLR6, ZFP30, ABHD6, GARRE1, KLKB1, SYNGR1, OR2B6, GLUL, TMEM176B, NTNG1, C9orf78, FEZF2, DOCK5, ALDH8A1, CYP19A1, PPM1H, ARF6, EXOSC7, RUBCNL,
KATNBL1, OCA2, AVPR2, MRM2, NPTXR, CAMSAP1, VPREB3, FGFR4, CHRNB3, GIN1, USP25, CORO2B, CEACAM6, GZMH, PRKCA, DOCK4, NPRL2, ZNF586, AKR1D1, OR1F2P, CACNG3, POU4F1, CLEC5A, GREB1L, CCDC33,
EGLN1, ZNF702P, SLCO2B1, DDX50, KCND3, LHFPL2, PRPS2, FABP3, PTPRO, PPP2R2A, STS, KRTAP1-1, PLEKHO1, SLC6A20, TUBA1C, DLG5, GREM2, AP3M2, PRDM2, RPL8, NDST4, CYB5R2, PLAU, LY86, HAMP,
CAB39L, HOXD11, PIGC, NECAP1, TSC22D2, FCGR3B, MINDY2, MTMR1, HPGD, PSD3, CSPG5, MASP1, ADCY2, PAK2, GSPT2, IL1RAPL2, RBBP5, CYP27A1, RAP2C, IFI44L, ZNF232, KCNV1, ABL1, ZNF263, PIK3R1,
TNFSF15, NAIP, EIF4A2, DIP2C, CCR1, NECAB2, ZNF667, ENPP1, METAP1, RSL1D1, KRT19, MPPED1, RFPL1S, CNN1, GPR176, AJAP1, LMOD1, GAB1, FMO3, MC5R, HECW1, THAP11, PTGDS, IL33R, PTPN14,
HSPH1, RPL34, CPED1, GABRA3, LCP1, RGR, UBE2NL, AGGF1, MTTP, CRISP1, CHRM2, GSTM5, PAPOLB

Decreased expression (335):
E2F2 P4HTM CDC20 HLA-DMA TIAM1 INPP4B TIMM22 BACE2 NDUFS8 TK1 TNKS2 CEP57 IL26 MDM2 KRT31 PLSCR3 DLD STARD8 SNRPA ARPC1B GPR85 TNFRSF25 ADIPOQ COXFA4L2 NAA40
RBM4 SDHA QTGAL LGSN DRC8 SMPDL3B TARBP1 SLC7A10 AQP6 CRTC1 RNF121 PGCKA1 RPH3AL DYNLT3 MAP3K3 CARTPT PCK1 ANK1 PITPNM1 LGALS3BP PPARG TRIM62 LBX1 EML2 ANKMY1
MTMR2 TMEM53 WDR70 EBF2 SLC4A4 HOXA1 MEOX2 PSTPIP1 UBE4B SLC12A7 KCNK7 TMEM80 KRTAP4-7 RPS4Y1 NSUN5P1 GAST GUCA2B GSTT1 CDK2AP2 PYGM NRTN LCE2B PLVAP H1-5 FOXB1
TNPO1 MTSS1 FOXD2 PTPRN2 KCNJ16 GDF11 RDH5 H2BC11 CUTA PMPCB NAA35 DHDDS H2BC3 TNFRSF4 STAG3L4 LRFN4 BTBD3 CTSA CDSN SARS2 GHRH SEC23B GPN2 H2BC17 CCDC28A
GOLGA2P5 FAM76A BARX1 STK10 IL1A LRP2 ALX1 KIAA0753 CENPN CHRND IFNA6 RABL6 HMGCS1 RFX5 SPANXD NAP1L2 EHMT2 BSCL2 BAHCC1 OXA1L EFHC1 TIMP4 NFE2L2 NAGLU ID4
NME3 SPTBN2 KRT9 WNT3 REN TXNDC9 CD320 TCTN3 AMPD1 DNAH7 IQSEC3 GYPC TSPAN32 LIPE DNAJC11 SLC4A1 TAP2 LONRF3 SPARC IKBKE FN3K ANKRD36BP2 PTPRB SLC22A14 SMCO4
SLC38A10 AGTR1 POGLUT1 CASP10 AFF4 ZDHHC11 TLK2 DVL2 SLC26A6 UBIAD1 TESC MAOA ECHS1 PSMD12 HNF4G GMPPA ZNF76 MC3R PHTF1 FLAD1 EFNA2 ACAD10 DDX42 ZFPL1 ZAP70
PDK4 PYY SF3B3 ANAPC15 FCER2 KIAA0319 B9D1 THAP7 NOTCH3 RBMY2FP CRABP1 AP1G2 CSNK2B TPH1 AQP7 TECR POLDIP2 CLASP1 TNN ARHGEF16 OGFOD2 STIMATE PPP1CA NAGPA IMMT
KIF20A TCHH UNC13A PRR36 TRAK1 NUMA1 SCN9A HOXB1 DSC1 NUDT9 ACAA2 GRM6 PRKG2 LY6G5C SLC14A2 DNAJC4 SLC35F5 EXOC3 HMG20B PTPN7 PPP1R17 CHST12 IQCK LHX1 H2BC14
ZNRD2 CSH1 CHPF2 RMC1 STX17 C1QTNF1 ABCC8 TEKT2 SEMA6C LYPD1 TRIM48 INVS SP140L LAD1 HEATR3 ACACB FGFBP1 CCNP CD58 KLC2 POU2F3 CHGA EMCN SLC25A30 HSF4
ZMPSTE24 ZNF710 TJAP1 BBS1 RNF115 NUP43 CSPG4 COL11A2 POU3F1 BBIP1 SERPINE2 INPPL1 CADM4 SHBG KRT16 TACO1 PCOLCE2 STX16 PCSK7 PDE1A ELOVL1 PPY2P MOCS1 ZDHHC24 WDR45B
DZANK1 CREBZF ALDH3A1 TRAT1 TAPBPL RHBDD3 GZMM PKD2L1 CTLA4 ARHGAP44 DELE1 PTMA GAL3ST1 IMPDH1 UCP1 IFT54 TGOLN2 PEX26 EGF DGKG APOBEC3B CD36 DHRS11 DNMT3B PLXND1
MED8 FXN ABCC10 VPS35 PILRB LRCH4 DIRAS2 OGFOD3 PPME1 TMEM135 MYH2 SH3BP2 AUH TMEM212 FOXI1 NGFR C5orf22 CFAP43 DUS1L FOCAD NKX2-8 SLFN12 SIL1 DYNC2H1 GPRC5C
PTHLH IL32 NUP160 TRIM8 RERE PRB4 VPS45 TCIRG1 ACTR8 KRT12
